Organism: Homo sapiens
Source: Enrichr library LINCS L1000 Chem Pert
Set type: genes differentially expressed after treatment with a drug or compound
Resource: https://clue.io/

Up-regulated or higher (70):
TCF7, TPM1, HSPA13, C6orf62, EPOR, KCNA10, POLD4, ATAD2, BHMT2, FN1, ASRGL1, CASQ2, DNMT3L, RPL39L, CTBP2, CDKN2A, HSPH1, TMEM97, SLC38A6, CRY2, SLC29A1, ZNF586, CRB1, MVB12B, NREP,
CCL25, MNAT1, ATP2B2, C5, RASA1, SLC30A10, CCDC7, RNASEH2A, RIMS2, CTDSP1, HSD17B11, H2AC11, RFX1, AVIL, EPN2, NFIB, NPM1, PLSCR2, DNASE1L2, GAR1, ACTG1, OGT, KPNA6, ZNF365, AKR1C2,
GPR37, PKP3, IPO7, HSPA1A, ARHGAP25, CTSS, ITGB3, SERPINB3, HSP90B1, APMAP, ASMTL, DKFZP434C153, DVL1, JUN, COQ8A, ANXA2P2, NPAS2, PGGT1B, ADAM18, DICER1

Down-regulated or lower (28):
ADRB3, AP1M2, ARID4B, ASAP2, ASAP3, ASGR2, ASPH, ATXN10, BABAM2, BCKDHB, BMP7, BNIP3, BRF2, CCHCR1, CHIC2, CIB2, CTSE, DAG1, DBH, DSP, EIF5B, ELK4, FEZ2, GAP43, L1CAM,
OAZ2, SPAG7, UBR7

Gene list: CPC006 HEC108 6H-BRD-K41859756-10.0
